# Transcriptional Endothelial Lacking Flvcr2 GSE129838 1

Organism: Mus musculus
Source: Enrichr library RNAseq Automatic GEO Signatures Mouse
Set type: genes differentially expressed between conditions of a GEO RNA-seq study

Up-regulated or higher (250):
Adipor1, Adm, Adpgk, Adprh, Agpat5, Aim2, Akr1c13, Alg3, Angpt2, Anxa5, Apln, Asb4, Asns, Atp6ap1, Aup1, Aven, Bag1, BC026585, Bcl6b, Bin1, C1qtnf6, Calu, Capg, Cchcr1, Ccn2,
Cd34, Cd38, Cd9, Cdc42ep2, Cdkn1a, Cdr2, Chd2, Cimip3, Ckap4, Clca2, Clec1a, Cnih1, Cope, Copz2, Cpox, Cpq, Crlf2, Csrp1, Ctla2a, Ctla2b, Cx3cl1, Cyb5r1, Dapk3, Dcbld1, Dhrs7,
Dusp3, Ebpl, Ece2, Ecscr, Ednrb, Eeig2, Egln3, Eif4ebp1, Emcn, Emid1, Epdr1, Epha2, Ero1a, Esm1, Eva1a, Eva1b, Exoc3l4, Fam110c, Fam114a1, Fam149a, Fam3c, Fbxl2, Fkbp10, Fkbp14, Fkbp7,
Frrs1, Fxyd5, Gale, Gcsh, Gimap4, Gimap6, Gmppb, Gnai1, Golt1b, Gpn3, Gpr180, Gramd2b, Grpel1, Gss, Guk1, H13, H2-T7, Hbegf, Herpud1, Hhat, Hilpda, Hlx, Dap, Ifngr2, Ift20,
Igf2r, Igfbp7, Ikbip, Il2rg, Ino80c, Itga3, Itga4, Itga9, Kcne3, Kcnq1, Kctd11, Kdelr2, Kdelr3, Klhl6, Lalba, Lcp2, Ldha, Lipt2, Litaf, Lman1, Marveld1, Mcam, Mesd, Mogat2, Mogs,
Mphosph6, Mpzl1, Mrpl17, Mthfd2, Mydgf, Nans, Nfkb2, Noazfp, Nol10, Nostrin, Nras, Nus1, Oaf, Odc1, Ostc, P2ry10b, P3h1, P3h4, P4ha1, P4hb, Pawr, Pcgf5, Pdia5, Pdzd11, Pgm3,
Phlda1, Phlda3, Piezo2, Plaur, Plpp3, Plpp5, Plvap, Plxnd1, Pofut2, Poglut2, Polr3d, Polr3g, Pon2, Ppm1j, Prmt2ip, Prodh, Prr5, Psma8, Ptp4a1, Pvr, Pycr1, Pygb, Rab15, Rap2a, Rcn1,
Rcn3, Rd3, Rhoc, Rhoj, Rpl4, Rpn1, Rps2, Rps4l, Rrbp1, Sar1a, Saraf, Sec13, Sec24d, Selenos, Serp1, Sft2d1, Sh3bgrl2, Slc16a3, Slc16a6, Slc26a2, Slc2a8, Slc35a2, Slc35c1, Slc50a1, Slc7a6,
Slc9b1, Spata13, Spcs3, Spry4, Sqor, Srprb, Ssr1, Ssr2, St3gal5, St8sia1, Stab1, Stt3a, Surf4, Svopl, Tbrg1, Tcim, Tfpi2, Tgds, Tgfbi, Tmed2, Tmed3, Tmed9, Tmem120a, Tmem181b-ps, Tmem204,
Tmem208, Tmem255a, Tmem39a, Tmem9b, Tnfrsf11b, Tnfrsf12a, Tpd52, Trib1, Trp53i11, Trp53i13, Tspan6, Tvp23b, Txnrd2, Uba5, Utp4, Vkorc1, Wsb2, Xbp1, Yif1a, Yif1b, Yrdc, Zap70, Zdhhc15, Zfp993, Zmat3

Down-regulated or lower (250):
Abca1, Acaa2, Ackr5, Actn1, Adamts4, Adgre5, Adipor2, Afap1l2, Ahnak, Akr1c14, Angptl4, Apoe, Aqp11, Arf2, Arl4d, Arrb2, Arrdc4, Art3, Atp1a2, Auts2, Axl, Bmf, Bmpr1a, Cadm1, Calcoco1,
Camkk2, Cavin2, Cbfa2t3, Ccdc28b, Ccdc3, Ccdc34, Ccdc8, Ccdc85a, Ccl21a, Cd24a, Cd83, Cdh26, Cdkn1c, Celf2, Cfh, Cfi, Chd3, Chga, Chl1, Clstn1, Col26a1, Coro2a, Cplx2, Cracd, Csdc2,
Cspg4, Ctsh, Ctxn1, Cxadr, Cxcl12, Cyp51, Dck, Ddah2, Des, Dhcr24, Dhrs3, Dipk2b, Dlk2, Dll3, Dnajc6, Dnmt3a, Dock7, Dpf1, Ebf1, Eef2k, Efcc1, Efna4, Egfl8, Emp1, Entrep1,
Nbl1, Epha4, Epor, Etv1, Fabp5, Fam181b, Fasn, Fblim1, Fbln1, Fcgrt, Fdft1, Fdps, Flrt3, Fstl5, Gabrg2, Gadd45b, Garem1, Gja5, Glmn, Glul, GM20721, Gpc3, Gpd2, Gper1, Gpm6a,
Grb7, Gucy1a1, H3f3a, Hba-a1, Hbb-y, Hdac3, Hif3a, Hmgcs1, Hmgcs2, Homer3, Hspa12b, Hspb1, Idi1, Ift22, Igf1r, Igfbp2, Igsf5, Insig1, Iqcb1, Irf9, Irgm2, Itgb5, Jup, Kalrn, Kcnj11,
Kcnv1, Klf2, Klhl34, Ldhb, Ldlr, Lgalsl, Llgl1, Loxl3, Lrp1, Lrrc4, Lsr, Lypd1, Macroh2a2, Mal, Marchf11, Mcm7, Mcub, Mfap2, Msmo1, Myl9, Ncf1, Nckap1l, Nherf1, Nkain4, Nkd1,
Cnp, Nxpe4, Oaz2, Ocln, Olfml3, Patz1, Pcdh18, Pcdhac1, Pde5a, Pde8b, Pdlim4, Pltp, Pnkd, Pnpla6, Pot1a, Prkcb, Psip1, Pspc1, Pth1r, Ptov1, Ptpro, Pmp22, Rcan2, Reep2, Rgs5,
Ripply3, Satb1, Sdc1, Selenop, Septin5, Serpinb6a, Serpinb9b, Serping1, Shisa3, Slc1a2, Slc25a23, Slc29a4, Slc38a5, Slc43a2, Slc44a5, Slc6a6, Smarcc2, Smo, Snca, Acat2, Sobp, Sqle, Src, Srgn, Srr,
St6gal1, Steap3, Rp2, Sult1a1, Sumo3, Syt11, Tacc2, Tbx18, Tbx2, Tcf7l1, Tcp11l2, Tead2, Tenm4, Tfrc, Thtpa, Tia1, Timp2, Tle5, Tln2, Tlr12, Tmco6, Tmem119, Tmem132a, Tmem200a, Tmem44,
Tmem51, Tnfrsf19, Tppp3, Tpst1, Traf5, Trim10, Trim62, Tsc22d1, Tsc22d3, Tspan17, Tubb4a, Tubb5, Txnip, Ube2ql1, Ubl7, Ucp2, Usf1, Vangl2, Vsir, Vstm2b, Vstm4, Wfdc1, Ypel1, Zfp423, Zfp667

Study: GSE129838
